Organism: Homo sapiens
Source: Enrichr library RNAseq Automatic GEO Signatures Human
Set type: genes differentially expressed between conditions of a GEO RNA-seq study

Up-regulated or higher (250):
ABCC4, ACTN1, ADAM19, ADGRB2, ALCAM, ALDH2, ALDH9A1, ALDOC, ALYREF, ANO1, ANTXR1, ARID5B, ARSB, ASAP1, ASAP3, ASIC1, ATP11C, ATP1A3, ATP1B1, ATP2A3, ATP8B3, BLTP2, BRSK1, C12orf75, CACHD1,
CARM1, CASC3, CDH3, CHD3, CHID1, CHPF, CKMT1B, CLIC4, CLSTN1, CLU, COL6A1, CORO2A, CRABP2, CRIP1, CYB5B, CYP24A1, DBN1, DCBLD2, DDR1, DHCR24, DHCR7, DHTKD1, DHX40, DISC1, DLX4,
DNMT1, DOCK9, DSP, DUSP5, EEIG2, ELFN2, ELOVL7, EML3, EMP2, EPB41L1, EPHB2, ERMP1, F2R, FAM3C, FASN, FBXO2, FDFT1, FGFR4, FHL1, FHOD1, FOXM1, FOXO3, FSD1, GALNT2, GLI2,
GNB1, GNS, GOLGA4, GPR180, GPRC5B, H1-2, HERPUD2, HES1, HIPK3, HK1, HNRNPUL1, HOMER1, HOOK1, HR, HYOU1, IDH1, IDS, IFI30, IGFBP6, IL10RB, IL6ST, ILF3, IPO11, IQSEC1, IRF2BPL,
ITGB5, ITPR3, JAG1, KDELR1, KIAA0040, KIF5C, KSR2, LAMB1, LAMC3, LAMP2, LENG8, LGALS3BP, LMNB2, LRP6, LRPAP1, LSM14A, LTBP4, MAP1A, MAP1B, MAP3K12, MAPK3, MAST1, MBTPS1, MCAM, MDK,
MDM4, MOGS, MPRIP, MRC2, MSMO1, MSX1, MT-ND5, MT-ND6, MTPN, MYRF, NAV1, NAV2, NCOR2, NDC1, NECTIN2, NEK7, NES, NGFR, NKAIN1, NLGN2, NPTN, NPTXR, NR2F1, NUDT15, NUP210,
OBSCN, OTUB1, PALM3, PANK3, PARM1, PCDH1, PCSK9, PDE2A, PDIA4, PDPR, PEG10, PFAS, PGRMC2, PHF19, PHGDH, PHLDA1, PHLDB2, PLAU, PLEKHG2, PLOD1, POGLUT3, POLR2A, POLR3E, PPP1R14B, PRC1,
PRF1, PROCR, PRR36, PRRC2B, PTBP3, PTGFRN, PTK7, PTPRS, PXDN, PYGB, RAC3, RASSF2, RBP1, RCN1, REEP6, RHPN2, RSF1, RTN4RL2, SBNO1, SCAMP1, SCARA3, SCARB1, SCNN1A, SERPINH1, SH3PXD2B,
SHC1, SLC26A6, SLC39A14, SLC41A1, SLC7A2, SMARCD2, SMURF2, SNX27, SORL1, SPTLC1, SQLE, SRGAP1, SRPX, STARD4, STEAP3, STK35, STMN3, STXBP1, SURF4, TACC2, TEAD1, TERF2, TGFB1, TGFBR1, THG1L,
TIMP2, TLN1, TMEM184B, TMEM50B, TMEM9, TNFRSF6B, TNNT1, TNRC6A, TNRC6C, TNS1, TNS4, TOP1MT, TRERF1, TSPAN14, TUBA1A, TUBB4A, UHMK1, UNC13A, UST, XPR1, YWHAH, ZFYVE9, ZKSCAN2, ZMIZ1, ZYX

Down-regulated or lower (250):
ADNP, AEN, AGPAT5, AHI1, AHR, ALDH1A3, AMMECR1, ANGPT2, ANKHD1-EIF4EBP3, ANXA1, ANXA4, AP3S1, AQR, ARAP2, ARHGAP12, ARHGAP21, ARL14EPL, ARPC3, ARPP19, ASCC3, ATG12, ATG3, ATL3, ATR, ATXN1,
ATXN1L, ATXN7L3B, AZIN1, BAK1, BIRC3, BTG2, BTG3, C1orf52, C5orf24, C6orf120, CAMK2D, CAPN2, CAST, CCDC25, CCDC50, CCND1, CCNE2, CDC25B, CDK6, CDKN1A, CEP55, CHD7, CHMP1B, CLIP1, CLIP4,
CLPB, COBLL1, COG5, COIL, COX17, CPA4, CSTF2T, CTNNA1, CTNNAL1, DCP1B, DDAH1, DECR1, DENND1B, DEPDC1, DHX29, DICER1, DKK1, DNAJC21, DOT1L, DSC2, DUSP3, DUSP4, EHD1, EI24, EID1,
EIF2S1, EIF4EBP2, EIF4G2, EIF5, ELL2, ELMOD2, ELOVL1, ENOX2, EPM2AIP1, EREG, ERI2, ESYT2, FAM114A2, FBXO33, FBXW7, FHIP2A, FRS2, FTH1, GAREM1, GBF1, GLS, GLYR1, GOLGB1, GPAT3, GPD2,
GPRC5A, H1-0, HSPA8, ID1, IGF2BP2, IMPDH2, INO80, ITGB4, ITPRIPL2, JOSD1, KCTD20, KIAA1143, KIF15, KIF21A, KIF3B, KLF5, KLF6, KLHDC3, KTN1, LIMA1, LIPH, LMNA, LMO7, LNPK, LRRCC1,
LSM4, MACC1, MAP2K4, MAPK6, MAPK8, MBNL1, MDM2, METTL8, MFSD1, MID1, MIDN, MMUT, MTMR12, MTMR2, MTND2P28, MTUS1, MYEOV, MYOF, NCOA4, NDUFS1, NDUFS2, NMD3, NT5E, PABIR1, PARP4,
PCMTD1, PCSK5, PDGFA, PERP, PEX1, PEX6, PHACTR2, PHKB, PLEC, PLK2, PMS1, PNN, PPM1D, PPP6R1, PRKAG1, RALGAPA1, RANBP6, RB1, RBFOX2, RESF1, REV3L, RHOB, RIC1, RIOK3, RMND5A,
RNF138, RNF38, RNF4, RP11-111K18.1, RPL10, RPL23AP82, RPS27L, RPS4X, RRM2, RWDD1, S100A10, S100A11, SACK1B, SDC4, SEC23B, SEMA3C, SERPINB1, SF3B5, SFMBT1, SFN, SH3KBP1, SH3RF1, SLC20A2, SLC25A24, SLK,
SMS, SMTN, SPATS2L, SQSTM1, SRSF6, SSH1, SSR3, STAMBP, STK40, STYX, SYTL3, TBC1D12, TECPR2, TET3, TFPI, TGFBR2, TMCC1, TMED7, TMEM106B, TMEM126A, TMEM131L, TRIM5, TRMT10C, TRMT13, U2SURP,
UBC, UFL1, UNC13B, USP25, USP40, UTP14A, UTP6, UTRN, VPS25, VPS35L, VPS36, VRK1, WBP1L, WDR70, XRCC4, XRN1, YOD1, ZBTB5, ZBTB7A, ZGRF1, ZNF263, ZNF267, ZNF678, ZNF721, ZNFX1

Gene set: Knockdown Adnp Hct116 Colon GSE79395 1
Study: GSE79395
